# Regulated Csa Csb Neuroblastoma GSE129002 2

Organism: Homo sapiens
Source: Enrichr library RNAseq Automatic GEO Signatures Human
Set type: genes differentially expressed between conditions of a GEO RNA-seq study

Up-regulated or higher (250):
AC007192.4, AC010980.2, ADAMTS10, ADAMTS2, ADAMTS5, ADAMTS7, ADCY1, ADRA2A, ALCAM, ALDH1A3, AMH, ANO8, APC2, ATOH8, BAMBI, BBC3, BCL2, BCL2L11, BLK, BMF, BMP1, BOC, BRINP1, BTG2, C7,
CACFD1, CACHD1, CACNA1C, CACNA1G, CCNG2, CD44, CDH11, CDKN1A, CDKN1B, CDKN2C, CHD5, CHRM2, CMTM3, CNTFR, COL16A1, COL1A1, COL4A2, COL6A1, CRABP2, CRIM1, CRTAC1, CTSD, CUX2, CYTH2, DCHS1,
DCN, DKK1, DKK2, DMPK, DMWD, DQX1, DRAXIN, DUSP4, EBF4, EDA2R, EDNRA, EEF2, EFNA2, EFS, EGFR, ELN, ENG, EPHB4, EVA1B, F2R, FAM171A2, FAT3, FBLIM1, FDXR, FGFR2,
FOXC1, FREM1, FZD8, GAA, GATA4, GDF15, GDF7, GPC3, GPR27, GPSM1, GTF2IP13, HDAC5, HLX, ID1, ID2, ID3, IER5L, IGFBP3, IGFBP5, INHBA, INPPL1, IQCN, IRF2BP1, IRF2BP2, ISLR2,
ITPR3, JUN, KCNH1, KCTD12, KCTD13, KIF1C, KIF26A, KIF26B, KLF11, KLF6, KLHL24, KLHL29, LAMB1, LAMB2, LBH, LDB1, LDLRAD4, LMO4, LMO7, LRP10, LRP3, LTBP2, MAFB, MAU2, MDFI,
MDM2, MED13L, MEGF6, MEX3B, MFAP4, MFGE8, MGAT4B, MIB2, MIDN, MLLT1, MXD4, MYO15B, NAV2, NECAB2, NGFR, NOTCH1, NOTCH3, NR4A3, NREP, NTNG2, NTRK1, PCDH18, PCDHGA7, PCGF1, PCOLCE,
PCSK1N, PDGFRA, PHETA1, PHLDA3, PIDD1, PIP5K1C, PITPNM2, PKD1P1, PLD3, PLEKHA4, PLEKHH3, PLK2, PLPPR3, PLXDC2, PLXNA1, PLXNA2, PLXNA4, PMP22, PPP1R13B, PPP1R18, PPP2R2B, PRKCSH, PRR16, PRRX2, RAB11B,
RABL6, RAP1GAP2, RASA4, RASA4B, RASL11B, RHOB, RIMBP2, RP11-514P8.6, RP11-958N24.1, S1PR3, SAMD11, SATB1, SBK1, SCARF2, SEMA4C, SEMA6A, SEMA6C, SERINC2, SERPINE1, SF3A2, SFRP1, SIX5, SLC25A6, SLITRK6, SMAD3,
SMAD6, SMAD7, SMAD9, SMO, SNAI1, SNAI2, SNHG32, SORBS3, SOX11, SOX4, SOX9, SV2C, TBX2, TBX3, TEAD2, TFAP2B, TLE3, TLNRD1, TLX2, TMEM132A, TNRC18, TP53INP1, TRIB2, TRIL, TRIM24,
TRIO, TSC2, TSHZ2, TSKU, TSPAN11, TUB, TULP3, TUSC1, TWIST1, UBALD2, UNC5B, UNKL, VCAN, VIM, WDR86, WNT6, YPEL2, ZCCHC24, ZFTA, ZMAT3, ZNF282, ZNF362, ZNF385A, ZNF579, ZNF853

Down-regulated or lower (250):
CHRNA3, ELAVL3, TXLNA, CHRM1, PCGF5, GALNT1, UHMK1, VPS13A, RAN, RTL1, TPM3, HDGF, LDAH, USP10, GRB2, YWHAZ, CDK4, ASIC4, EIF5A, ACTN1, SUZ12, PBK, SLC39A14, ABI2, RTRAF,
LAPTM4B, NAP1L1, PSMA7, ECHS1, TWSG1, IGF2, TWF1, IREB2, ITGA1, CNTNAP2, CNIH1, SSB, CADM1, INA, HSPD1, TNNT2, SCOC, PPA1, FHL1, RACGAP1, YWHAQ, CCT7, FN3KRP, GLCCI1, CYB561,
MSRB2, LOC102724560, CKB, TFRC, DIAPH1, PSAT1, DUSP3, ADK, TTL, LARP4, SSR1, SNN, KIF5C, LANCL1, BZW1, AGPAT5, KLHL13, TUBB, INSM2, CACNA2D1, MSH6, NDUFAB1, TOMM6, PARP1, TBC1D14,
DLK1, EIF2AK1, PRDX3, RAB3IP, BEX1, CIAPIN1, HMCN2, RGS4, FBXO45, ARPP19, SUMO3, FKBP4, PLPPR4, EIF1AX, NELFCD, IDH1, HMGCS1, RPH3A, SLC7A1, PLLP, LMO3, FDPS, GRM8, CACNA2D2, YWHAE,
YWHAB, DCAF12, BLMH, TUBA1B, SCAMP3, ACTR3, ANP32E, PPM1E, MAPKAP1, PRKCA, MAN1A1, CANX, ALDOC, STMN1, FDFT1, ATP2A2, TMEM123, NDUFB10, PRKACB, AP2S1, BZW2, CTNNA2, SDC2, DTL, DHCR24,
VSTM2L, SLC16A1, LPIN2, CDK2, SCD, ARPC1B, RET, HSP90AA1, PDLIM5, MTUS1, NOMO3, MGAT5, PAICS, IFRD2, LEPROTL1, PNPLA2, HMGB3, CXCR4, THY1, RNF187, GNB1, TMEM170B, SMARCA5, WASHC5, ENSA,
CORO1C, SINHCAF, CD59, YARS1, ICA1, DDAH1, TAGLN, ABCF1, SLC25A3, UNC13D, CPLX2, VBP1, BRCA1, CSRP1, SLC18A3, DCXR, STMN2, CACNG4, ATP5MF, SCG3, CHMP2A, GARS1, ADAM12, XRN2, RPL7L1,
CDS2, NSL1, SEC23IP, XRCC6, CLIC4, TNR, PKM, HSPA12A, ASCL1, NAPB, MKKS, RANBP1, NME1-NME2, SYP, ERCC6, MIEF1, IGSF3, MYEF2, UCHL1, CHGA, CNOT9, GAL, HSPA5, MLEC, MSH2,
ATP6V0E2, TCEA1, GSTP1, DAXX, NRCAM, NEFM, HSPA9, XPOT, PXYLP1, C1QBP, PHGDH, PEG10, NMT1, HOXD9, EIF2S1, CHGB, GNAI3, CDCA7L, KPNB1, SYT4, ARHGAP36, RARS1, NEFL, OGDHL, LDHA,
GMFB, SEPTIN11, MORF4L1, UBE2V1, SNAP25, ATP6V1B2, MTHFD2, HMGN4, DPYSL5, UNC13A, PCDH10, HSPH1, TUBA1A, RAVER1, RIMS3, FEM1B, RRAGA, CALD1, PSIP1, VASP, GAP43, PPEF2, MCM6, LYN, DCP2

Study: GSE129002
